Sulpiride-1000 mg/kg in CMC-Rat-Heart-3d
Rattus norvegicus, Enrichr library DrugMatrix

Set type: genes differentially expressed in rat or human cells and tissues after a compound
Resource: https://ntp.niehs.nih.gov/drugmatrix/

Up-regulated or higher (324):
Abra, Acads, Acadvl, Acat1, Acta1, Acta2, Actn2, Adamts1, Adh1c, Adprhl1, Adra1b, Aff3, Akr1b1, Alas1, Alb, Alpk3, Anxa1, Anxa2, Anxa5, Aoc3, Apoa2, Apoc1, Apoe, Apoo, Aqp7,
Araf, Arf5, Arl6ip5, Arrdc2, Atf3, Atp5f1a, Atp5f1c, Atp5mc1, Atp5mf, Atp5pb, Atp5po, Bag3, Baiap2, Bhlhe41, Bmal1, Bola1, Bsg, C1h11orf58, Card19, Casq1, Casq2, Cavin3, Ccn3, Ccng1, Cct2,
Cd36, Cd63, Cdkn1a, Cdv3l1, Cebpd, Chchd3, Cisd3, Ckm, Clic5, Clpp, Cmbl, Cnn1, Col4a5, Col6a1, Col6a3, Cops9, Cox14, Cox5a, Cox6a2, Cox7b, Cox8b, Cryab, Crym, Csrp1, Csrp3,
Ctbs, Ctla2a, Ctsd, Cyb561, Cycs, Cyp2c6, Cyp4b1, Dab2ip, Dapk1, Decr1, Degs1, Depp1, Dgat2, Dnajc15, Dus1l, Dusp11, Dusp2, Ehd1, Ehd2, Eif2s1, Eif3g, Eif4a1, Eif4ebp1, Eif5, Eln,
Emc3, Enc1, Eps8, Etfb, F3, Fabp1, Fabp4, Fahd2a, Fam107a, Fam111a, Fam162a, Fasn, Fgf9, Fh, Fkbp5, Flna, Fmc1, Fth1, Fxyd2, Gadd45a, Gbe1, Gc, Gclm, Gda, Gem,
Glod5, Gnb1, Got2, Gpihbp1, Grpel1, Gsta2, Habp4, Hadhb, Hand1, Hao2, Haus1, Hddc3, Herpud1, Hipk1, Hmgn1, Hmox1, Hp, Hprt1, Hspa8, Hspb6, Hspb7, Hspb8, Hypk, Id1, Id3,
Idh3g, Ifngr1, Ilk, Inhbe, Itgb1, Itgb1bp2, Ivns1abp, Kcna2, Kcna5, Klf9, Lamp1, Ldhb, Lmcd1, LOC690109, Lrg1, Lrp1, Lrpprc, Ltap1, Luc7l2, Lypla1, Map2k5, Mat2b, Med21, Mfge8, Mgp,
Mmp14, Mmp2, Mrpl32, Mrpl42, Mrpl43, Mrps23, Mrps25, Mrps5, Mtus1, Mxd4, Mybpc3, Myh11, Myl3, Mypn, Ndufa10l1, Ndufa5, Ndufb7, Ndufs2, Ndufv2, Nfe2l1, Ngdn, Nipsnap1, Nlgn2, Nop53, Npm1,
Nptxr, Nr1d2, Nrep, Nt5e, Oas1k, Otud3, P4hb, Park7, Pcca, Pck1, Pde4dip, Pdk4, Pdlim1, Pdlim3, Pdp1, Pecam1, Pecr, Penk, Per1, Perp, Pfdn1, Plaat3, Plcg1, Pld2, Plec,
Plekha1, Plekhf1, Pln, Pmpca, Pnpla2, Ppfibp1, Ppp1ca, Prdx1, Prdx2, Prkar1a, Psma1, Psma6, Psmb7, Psmc2, Psmd11, Psmd12, Psmd4, Ptp4a3, Ramp2, Rangrf, Rapgef5, Resf1, Retreg1, Rpl29, Rpl32,
Rpl35a, Rps11, Rps15, Rps17, Rps20, Rps3a, Rps6, Rpsa, Rrp7a, RT1-Da, S100a4, Sar1b, Schip1, Scn7a, Selenop, Selenow, Sema6b, Serpina3c, Serpina3n, Sertad1, Sesn1, Slc25a4, Slc2a4, Slc4a1ap, Slc7a6,
Sln, Smad5, Snw1, Sorbs2, Sox18, Sparc, Sparcl1, Spry1, Sptbn1, Srsf11, Srsf5, Sult1a1, Tagln, Tarbp2, Tbca, Tcea3, Tcp11l2, Tff3, Tgm2, Timm23, Timp2, Timp4, Tln1, Tmem212, Tmem252,
Tnfrsf12a, Tnni3, Tnrc6a, Tns1, Tob2, Tpm1, Trappc2, Trim63, Trim72, Tsc22d1, Tsc22d3, Txn1, Ucp1, Uqcc2, Urgcp, Use1, Usp2, Vps25, Wbp1l, Wbp2, Wipf3, Xirp1, Zeb1, Zfx

Down-regulated or lower (276):
Dnlz, Actr10, Vdac2, Stard7, Eef2, Tsen34, Pacsin2, Timm21, Ccl6, Clu, Mcrip2, Mrfap1, Ccni, Uqcrc2, Sypl1, Zfp330, Phb2, Gpc1, Pkdcc, Clpx, Btbd1, Cdkn2c, Wdr13, Mrps7, Sdhd,
Ssr1, Tjp1, Snapin, Ankrd13c, Cdc42ep3, Ube2j2, Lias, Rack1, Ldha, Hmgn3, Fitm1, Tmem41a, Ctdsp1, Emc2, Trap1, Mlip, Plpp3, Myadm, Col4a1, Xpo7, Ywhah, Hrc, Tubb5, Rgs5, Urod,
Acadl, Otud4, Hspa5, Rmnd5a, Rcan2, G0s2, Hspe1, Acadm, C13h1orf115, Slc38a2, Rps10, Nit2, Vegfa, Pgap6, Mtch2, Lamb1, C1qbp, Cavin1, Hacd2, Cd74, Smpd1, Cltc, Atp5mc3, Tmem38a, St3gal6,
Ca3, Pkp2, Nptn, Kank1, Dhrs7c, Cep85, Tfrc, Mrps16, Ddx27, Mef2a, Cpne3, Uqcrh, Rrad, Wsb2, Rnpep, Cav1, Nudt4, Sh3bgr, Mylk3, Ciapin1, Bmpr1a, Hmga2, Shmt2, Irx4, Sdhb,
Guk1, Pgam1, Coa5, Tyrobp, Igfbp5, Atp2b1, Dcn, Fam120a, Kmt5a, Kdelr1, Trappc5, Ddx6, Col5a1, Pgk1, Mrpl11, Ybx3, Rhoa, Gabarap, Glul, Dlc1, Pth2r, Slc35f5, Tnni3k, Fblim1, Rpl39,
Bpgm, Inpp5a, Bckdhb, Ankrd9, Pfdn5, H2az2, Ldhal1, Dock9, Cidea, Sox4, Fads3, Rpl10, Kcnj8, Stx6, Swi5, Emcn, Lix1l, Afg3l2, Gja1, Psme1, Morc3, Atp1b1, Ip6k1, Ppp2cb, Tmem147,
Tspan12, Eif5b-ps1, Pnrc1, Amfr, Larp4b, Rpp14, Rpl23, Egln1, Dnaaf9, Cul3, Rab11a, Rab3a, Gpx3, Acaa2, Nsmce1, Tmcc2, Apln, Fhl2, Bzw2, Ltbp4, Tppp3, Lmod2, Nnt, Txnip, Prp2,
Plk2, Calm2, Snrnp27, Ndufb10, Doc2g, Lman1, Alas2, Hbs1l, Ppp1r9b, Dnpep, Zfp36l1, Slc25a3, Anp32e, Cisd1, Dynll1, Klf4, Mdh2, Tmem14c, Inha, Cpt1b, Rsad2, Hhatl, Tspan3, Prph, Tmed9,
LOC100910973, Vps9d1, Tubb4b, Mims1, Rbpms2, Popdc1, Lsm5, Gspt1, Mgat3, Dkk3, Timm10, RGD1564906, Pgm2, Ikzf5, Snx5, Rhot1, Mdh1, Micos10, Mavs, Kgd4, Ptpn11, Isca1, Fn3k, Vim, Rpl6,
Retsat, Mrpl16, Maf1, Hibadh, Sugp2, Pmvk, Mrps24, Napa, Csde1, Pex13, Rtl8a, Ibsp, Psma4, Memo1, Cxxc5, Me3, Ankrd10, Cs, Dhrs11, Sod1, Egln3, Immt, Tacr1, Rere, Ctbp1,
Snx3, Miga2, Rev3l, Asic3, Popdc2, C1qa, Gnpat, Ugp2, Tmpo, Ppif, Tsc22d4, Ldb3, Ccnd2, Pabir1, Dyrk2, Kmt2c, Rab28, Pcolce, Ivd, Tuba1b, Echs1, Hadh, Tigar, Nexn, Ndufb8,
Marcks
